Organism: Homo sapiens
Source: Enrichr library Sciplex Drug Perturbation Signatures 2025
Set type: genes differentially expressed after treatment with a drug or compound
Resource: https://jaspar.elixir.no/

Up-regulated or higher (499):
ABAT, ABCC5, ABHD17B, ABHD2, ACBD6, ACTR2, ADAM15, ADD1, ADIPOR2, ADNP, AFF1, AFG3L2, AFTPH, AGFG1, AGR3, ALCAM, ANKLE2, ANKMY1, ANKRD11, ANKRD17, AOPEP, AP4E1, APMAP, APP, ARFGEF1,
ARHGAP35, ARID1B, ARID2, ARIH1, ARL15, ASAP1, ASPSCR1, ATAD2B, ATOSA, ATP2B4, ATP5F1A, ATP5MK, ATP6AP2, ATP6V1A, ATRX, ATXN10, ATXN7, B3GALNT2, B4GALT1, BABAM2, BAZ1A, BAZ2B, BCAR3, BCAS1, BCAS4,
BCLAF3, BLTP2, BMPR1A, BMPR2, BPTF, BRD3, BRWD1, CA2, CADPS2, CALCR, CASD1, CBFA2T2, CC2D1A, CCDC91, CCND3, CCNT1, CCSER1, CDC27, CDC42BPA, CDC42BPB, CDCA4, CDH18, CDK19, CDYL2, CELF1,
CENPP, CGAS, CHD6, CHST15, CKAP4, CLASP2, CLEC16A, CLSPN, CLSTN1, CMSS1, CNKSR3, COA1, COL5A1, CSAD, CSDE1, CTDSPL2, CTNND2, CUX1, CXXC5, CYP20A1, CYTH1, DAAM1, DCDC2, DCPH1, DDX6,
DENND5A, DHX15, DHX32, DHX36, DIAPH1, DIAPH2, DIP2B, DLG1, DNAH14, DNAJC6, DNM1, DNMBP, DOCK1, DPY19L4, DPYD, DST, DTNA, DUSP16, DYRK1A, EFL1, EIF2AK1, EIF2B3, EIF3A, EIF4G3, EIF5B,
ELP2, EPS15, EPS15L1, EPS8, ERBB3, ERC1, ERMP1, ESR1, ETFA, ETV6, EXD3, EXOC2, EXOC4, EXOC6, EXOC6B, EXT1, FAF1, FAM117B, FANCA, FBXL20, FBXO28, FGD4, FGF13, FHIT, FLVCR2,
FMN1, FNBP1L, FNBP4, FOSL2, FOXA1, FOXN3, FRMD5, FTSJ3, GALNT10, GCC2, GINS1, GLCCI1, GLE1, GLG1, GLI3, GNA12, GOLGA8B, GOLGB1, GPC6, GPRC5A, GREB1L, GRHL2, GRID1, GSE1, GSPT1,
GSTM3, GTF2B, GTF2I, HECTD1, HECW2, HM13, HNRNPA2B1, HNRNPC, HNRNPF, HNRNPR, HP1BP3, HS2ST1, HS6ST3, HSP90AA1, HUWE1, HYCC2, ICA1, IGF1R, IGFBP5, IMMP2L, IMMT, INO80, INPP4B, INTS3, IQGAP1,
IRS1, ITCH, ITFG1, ITGA2, ITGA3, ITPR2, ITPRID2, ITSN2, KAT6B, KAZN, KHDRBS1, KIAA0319L, KIF1B, KIF21A, KLHL8, KMT2A, KPNA1, KPNA6, KPNB1, LARGE1, LARP4B, LIMA1, LMBR1, LMX1B, LNX1,
LRBA, LRCH3, LRP1B, LRRC69, LSM14A, LSR, LTBP1, LURAP1L, MACF1, MACROD2, MAGI3, MALRD1, MAN1B1, MAPK10, MAPKAPK5, MARF1, MARK3, MAST2, MBD4, MBOAT2, MBTD1, MCM3AP, MCM6, MCM7, MED13,
METAP2, METTL25, METTL2A, MIB1, MICU1, MIPOL1, MON2, MORF4L2, MRPS18B, MSH6, MSI2, MYO16, MYSM1, NAA20, NBEAL1, NCAM2, NCOA4, NDUFAF6, NEK7, NEO1, NINL, NIPBL, NOD1, NOTCH2, NQO1,
NRCAM, NRDC, NRG3, NRP1, NT5C3A, NXNL2, OPA3, OSBPL10, OSBPL9, OXR1, PABPC1, PACS1, PANK3, PARD6B, PAWR, PBX1, PCBD2, PCCA, PCM1, PCMTD1, PCSK7, PDS5A, PDZRN3, PHF20, PHF3,
PHLPP1, PHTF2, PIGU, PKM, PKN2, PLCB4, PLEKHA7, PLXDC2, POGZ, POLG2, POLK, POLR2A, PPFIA1, PPP1R13B, PPP1R9A, PPP2R1A, PPP4R2, PPP6R3, PRKAR1A, PRKCH, PRPF38B, PRPF40A, PRXL2A, PSD3, PSMB5,
PSMD7, PTBP3, PTK2, PTMA, PTP4A2, PTPN13, PTPRF, PTPRG, PTPRK, PTTG1IP, PUM1, PXDN, QKI, R3HDM1, RAB31, RAB35, RAB3GAP1, RAD51B, RALGPS2, RBM15, RBM33, RBMX, RDH11, RERE, RGS17,
RGS6, RHPN2, RIC8B, RMDN1, RMND5B, RNF216, ROCK1, ROCK2, RORA, RPRD1A, RPS6KB1, RPS6KC1, RSRC1, RSU1, RTN3, SCAF8, SCLT1, SCMH1, SDCCAG8, SDK1, SERF2, SESTD1, SETD5, SEZ6L2, SF3B1,
SFMBT2, SFSWAP, SFXN1, SFXN5, SGMS1, SHISA9, SIK3, SIL1, SLC19A1, SLC19A2, SLC24A3, SLC25A29, SLC35E1, SLC38A1, SLC39A10, SLC39A11, SLC39A6, SLC71A2, SLCO3A1, SMG6, SMIM14, SNX29, SNX31, SNX5, SPATA17,
SPINT2, SPOPL, SPTAN1, SPTBN1, SRBD1, SRRM2, SRSF4, SS18, SSH2, STC2, STK38, STOM, STRN, STXBP5, SUCLG2, SULF2, SUMF1, SURF6, SYAP1, SYDE2, SYNRG, SYT1, SYT12, TACC1, TAF1,
TAF15, TANC2, TASOR, TCERG1, TDP1, TFPI, THBS1, THRAP3, THSD4, TLN1, TLN2, TM7SF3, TMEM64, TNPO3, TNRC18, TNRC6B, TNRC6C, TOGARAM1, TOM1L2, TPD52L1, TRAPPC9, TRIM37, TRIM44, TRIO, TRPS1,
TTC17, TTC27, TTC3, TUBD1, UBE2E2, UBE2H, UBE2R2, UBE4B, UBQLN1, UGCG, UGDH, ULK1, UPF3B, USP32, USP47, VCP, VMP1, VPS13A, VPS4A, VWA8, WAC, WDFY3, WDR33, WDR70, WWOX,
WWP1, XBP1, YIPF4, YWHAB, ZBTB20, ZCCHC14, ZDHHC6, ZFAND6, ZFC3H1, ZFHX3, ZFR, ZFX, ZHX3, ZNF148, ZNF169, ZNF207, ZNF217, ZNF236, ZNF398, ZNF430, ZNF609, ZNF91, ZNRF2, ZZEF1

Down-regulated or lower (500):
AAGAB, AARS1, ABCA12, ABL2, ACTG1, ACTN4, ADAMTS19, ADCY8, ADGRG6, AGR2, AKR7A2, ALDH7A1, ANKFY1, ANKIB1, ANXA11, ANXA2, AP1M2, AP2S1, AP3B1, APRT, ARHGAP21, ARPC2, ASH1L, ATG7, ATP5F1B,
ATP5F1E, ATP6AP1, ATP6V0E1, ATXN1, AVL9, BARD1, BBS9, BBX, BCL2, BDP1, BMP7, BRIP1, BRK1, BSG, BUB1B, CA12, CABLES1, CACNG4, CACUL1, CADM1, CALR, CAMSAP2, CANX, CASK, CASP8AP2,
CASZ1, CCDC122, CCNI, CD151, CD24, CD63, CD81, CDC50A, CDK4, CEACAM5, CELSR2, CENPB, CEP350, CERT1, CHD9, CHURC1, CKAP5, CLASP1, CLIC4, CMIP, CNNM2, COL18A1, COX6C, COX8A, CRIP2,
CRYBG1, CST3, CTSD, CUEDC1, CUL3, CYBA, DCAF7, DGKE, DHCR24, DHFR, DIP2A, DIP2C, DKK1, DLG5, DLGAP3, DMXL2, DNAJB6, DNAJC3, DNASE1, DNASE1L1, DOP1B, DPH6, DSCAM, DSPP, DTNBP1,
DYNC1H1, DYNC2I2, ECE1, EEF1A2, EID1, EIF3K, EIF4A3, EIF4G2, ELOF1, ELOVL1, ELOVL6, EMCN, ENO1, EPC1, EPHA6, ERGIC3, ERN1, ETF1, EVL, EZR, FA2H, FARP2, FARSB, FAU, FERMT2,
FLNA, FLOT1, FOXO3, FOXP1, FTH1, FTL, FUCA2, FUT8, FXYD3, FZR1, GALNT1, GAN, GAPDH, GAPVD1, GFRA1, GLRX3, GNAI3, GNAS, GOLGA4, GOLPH3L, GPATCH8, GPBP1, GPHN, GRB2, GRN,
GTF2IRD1, H1-10, H3-3B, HAX1, HDAC8, HDGFL3, HECTD4, HELZ, HELZ2, HIF1A, HIPK2, HLA-E, HNRNPA1, HNRNPA3, HOMER2, HSP90B1, HSPA5, HSPB1, IBTK, ICE1, IDH2, IDI1, IFI27, IFI6, ITGB4,
ITGB6, IVD, JARID2, JUP, KHDC4, KIAA1958, KITLG, KLHDC10, KRT18, KRT19, KRT8, KTN1, KYNU, LARP1B, LDHA, LDLR, LGALS3BP, LIMK2, LOC112694756, LONRF2, LOXL1, LPP, LRP10, LRPPRC, LRRC8A,
LSM5, LTAP1, LY6E, MACROH2A1, MAP2K1, MAP2K4, MAP4, MARCKSL1, MAZ, MB21D2, MBD5, MCCC2, MECP2, MED13L, MGP, MKI67, MKLN1, MLEC, MPP2, MRC2, MRPL13, MRPS11, MRPS34, MRTO4, MTA3,
MTF2, MTG2, MUC1, MYADM, MYCBP2, MYH14, MYH9, MYO6, MZT2B, NAA50, NALF1, NCAPD2, NCKAP5, NCOA3, NDC1, NDUFA13, NDUFB9, NDUFS5, NDUFV3, NEBL, NECAB1, NELFE, NF2, NFAT5, NGLY1,
NHERF1, NHP2, NONO, NOS1AP, NPC2, NPDC1, NPRL3, NR2F2, NRIP1, NSMCE2, NTN1, NUCB1, NUCKS1, NUDC, NUDT3, NUFIP2, NUP210, NUP214, NVL, OGA, ORC5, OSBPL2, OTUD7B, PAFAH1B1, PAK4,
PDIA3, PDIA6, PDSS2, PEAK1, PFDN4, PGRMC2, PHB2, PI4KA, PITPNA, PKP4, PLCB1, PLK2, PMEPA1, PNKD, POLA2, POLR1D, POLR2L, POTEF, PPDPF, PPIB, PPM1H, PPP1R13L, PPP2R5C, PRICKLE2, PRKCA,
PRKCE, PRKCSH, PRKDC, PRKG1, PRKRIP1, PRLR, PRR11, PSMD1, PSMD5, PTEN, PTGES3, QSOX1, RAB10, RAB11FIP1, RAB2A, RAB6A, RABL6, RACK1, RAD21, RAD23A, RALGAPA1, RALGPS1, RARS1, RASA2, RBM6,
RDX, RERG, RHBDD2, RHOC, RICTOR, RNASE1, RNASE12, RNF130, RNF24, RNF38, RPL11, RPL12, RPL13A, RPL14, RPL15, RPL18A, RPL19, RPL21, RPL23A, RPL27, RPL27A, RPL28, RPL29, RPL3, RPL30,
RPL31, RPL32, RPL34, RPL35A, RPL36, RPL37, RPL37A, RPL39, RPL4, RPL7, RPL7A, RPL7L1, RPL8, RPLP0, RPLP1, RPLP2, RPN1, RPS11, RPS12, RPS14, RPS16, RPS17, RPS18, RPS2, RPS21,
RPS24, RPS25, RPS29, RPS3, RPS4X, RPS5, RPS6, RPS7, RPS8, RTN4RL1, RUNX1, SAPCD2, SCAI, SCARB2, SDC1, SEC31A, SEMA3C, SERP1, SETD2, SIAH2, SIDT1, SIN3A, SIPA1L1, SIPA1L3, SKAP2,
SKIC3, SLC11A2, SLC1A5, SLC35F5, SLC75A1, SLC7A2, SLC7A5, SMAD3, SMG7, SMIM44, SMURF2, SMYD3, SND1, SNF8, SNRNP70, SNRPD2, SOX4, SP3, SPAG9, SPINT1, SPPL2A, SPTSSB, SQSTM1, SRGAP1, SRGAP2C,
SSNA1, SSR1, SSR4, STAT1, STAT3, STIP1, STRBP, SULT2B1, SVIL, SYCP2, SYNJ2BP, SZRD1, TAF3, TATDN1, TFF1, TFF3, TFRC, THOC7, TIAM1, TIAM2, TM9SF3, TMBIM6, TMED10, TMED4, TMEM167A,
TMEM184C, TMEM260, TMPO, TMSB10, TMSB4X, TOM1L1, TPBG, TPI1, TPM1, TPM3, TPM4, TPX2, TRIP12, TUBA1B, TUBB, TULP4, TXN2, TXNIP, UACA, UBA1, UBA2, UBA52, UBB, UBE3C, UBR2,
UBTF, UHMK1, UQCR11, USP15, USP33, VCL, VDAC1, VKORC1L1, VTA1, WDHD1, WDR59, WDR62, WSB1, XPO4, XPO7, XRCC6, YTHDF1, ZC2HC1A, ZDHHC12, ZMIZ1, ZMYND8, ZNF652, ZNFX1, ZSWIM5, ZSWIM6

Gene list: MCF7 TGX-221 1ΜM 24H
